Organism: Homo sapiens
Source: Enrichr library L1000 Kinase and GPCR Perturbations
Set type: genes differentially expressed after knockdown, knockout, mutation or overexpression of the named gene
Resource: https://clue.io/

Up-regulated or higher (300):
NPY2R, CAMK1G, INVS, CMKLR2, PDE6A, PURG, GAS8-AS1, PDX1, RAI1, GPALPP1, EPO, ASGR1, CASD1, EVI5, CRYBA1, CEBPD, CNOT4, CEP83, GAD2, CDC42EP1, CFAP74, SLC7A10, NR5A1, KREMEN2, MSI1,
MUSK, REPS2, CACNA1C, RAB6B, EPHA5, FCRL2, LRRK1, LILRP2, PPIL6, PTPN1, PCDH11Y, USP16, ADORA1, LPCAT3, TOM1L2, MAU2, PTPN4, ANKRD36BP2, IQSEC2, NTN3, PFKL, ONECUT1, ZNF639, TNP2, EFCAB14,
CRHR1, FAAP24, RIPPLY3, PGF, ATRNL1, ATP6V1C1, LOC100287483, CYP39A1, ANKRD36, AIRIM, PRND, RFXANK, MED12, C14ORF56, MYO5A, VAV1, TMEM53, ATXN2L, USP34, AGPAT3, PRKN, INE1, SLC8A2, EPS15L1, C1QL1,
HS6ST1, SLC25A21, WIZ, ANO3, LAMTOR5, ADRA1A, PNRC1, B4GALT7, NEURL1, DNAJC28, C5AR2, GDAP1, CRYBB1, CCT8L2, PLIN1, JPH3, ALK, AP3B1, ITGB7, DLEC1, CELA3A, MMP28, SSH3, SLC2A11, ADAM3A,
TIMM44, TRIM26, ZNF770, GRIP1, CCPG1, FSHB, IQCE, POLR1F, IMP4, KNL1, PCYT1B, ANP32CP, FAM224A, NEUROD6, GLG1, PRAMEF10, SHH, LOC100134713, ERN2, OSBPL7, G0S2, DHRS12, GABRA1, FAM182A, DUSP21,
AKAP1, ADRA2C, NOVA2, ZNF446, AFAP1, ZNF345, OLIG2, LOC647070, CYP4F12, FGFR3, ZNF81, VPS53, ALDH1B1, B3GALT1, STK3, MYF5, TIGD6, PHF24, GHSR, EML1, CA7, SAT1, SOCS7, FKBP5, TRIM62,
TTC12, ANKRD46, OR7C1, UBA5, PIK3C2B, NADSYN1, TAS2R13, STRN3, NRAP, BNC1, S1PR2, MORN1, BMP10, SLC7A4, SNTG2, FRAS1, C3orf36, LOC257152, PCDH11X, NLGN4Y, ANGPTL8, ATXN7L1, SLC4A5, ICAM5, COPG2IT1,
ADCY2, XRCC2, IGKV1-5, TXNIP, MTMR1, SCNM1, GNL1, DDR1-DT, FAM182B, CELF3, GOLGA6A, HP1BP3, NPAS1, CACNB2, MLLT1, STK10, FAN1, MTAP, RADX, HEBP1, RIMS1, CORO2B, URB1, ZNF44, ZNF154,
ITIH1, HOXA3, H1-4, HOXB8, ANKS1B, GPR162, GLP1R, OPRL1, PSG7, SMR3B, TRBV10-2, MTCL2, TTC21B, GLRA3, TMEM8B, CCAR2, ADARB2, GSTM5, PTPRT, SNAPC4, SV2B, MC3R, WRAP73, HIP1, LINC00115,
ARHGAP28, TMOD2, GP6, IGSF9B, BTF3P11, CTIF, C2CD2, ELL, KLF17P1, STK11, SLC10A2, ZNF442, MED9, CFAP46, SLC4A10, SLC45A2, SERPINA3, LBX1, DENND2B, RGR, KCTD17, OCLM, GPR88, BTNL2, RASGRP2,
MPIG6B, FOXL1, DLGAP4, XRCC4, HIF3A, HLA-B, CPT1A, SCG3, LOC100130741, CACTIN, HS3ST3B1, MTOR, IQCK, TEAD3, LINC00588, INTS1, KCNV1, ACAP2, MAP1A, LINC00328, POFUT2, TRMU, LRRC19, ZNF500, PIGL,
GRM7, GPR22, RGS11, GPR135, ERC2-IT1, H6PD, IL17A, GPR63, TRPC5, SIM2, OR7E19P, PKD2L2, GALK2, BRSK2, STXBP5L, SBF1, LIN37, AVPR2, CEP41, CDX4, SMC1A, EXOC6B, SMIM8, ANKRD26, PPIP5K1

Down-regulated or lower (300):
CCDC25, MFAP3, EXOG, SPOP, CNOT9, GIT2, CUZD1, EIF5, METTL18, SLC35D2, SLC39A9, ARID4B, MRPL12, RPS15, TRPC4AP, ZWINT, BRF1, FRG1, CDK13, RPLP1, KCTD2, ZNF532, ANKRD40, RFC5, SEPHS1,
RBBP7, BASP1, SLC25A40, PFKFB4, NKRF, IL2, CHCHD7, USP8, TSR3, RPS9, ESPN, IPO7, IPO5, GPS1, TRIM21, KDM5D, SLC6A6, TYMS, SLC16A4, OSGEPL1, PIK3R4, CHRNA5, GPN3, MUL1, C1QBP,
TEX264, FAM149B1, PCBD1, RPL23A, NT5M, STAC, NKAIN1, GDF15, PSAP, CLTC, SLC7A8, MID1, AGFG1, EPB41L4B, MTA2, NPLOC4, HSP90B1, TOLLIP, IP6K2, CDKL2, ZCCHC8, GTF3A, CLCNKB, CYP2R1, CAPZB,
APEX1, RPS4Y1, SLC35B1, MTRR, NRG1, CFL1, DNM1, HMGB3P1, H1-0, ZNF197, RTCB, DPF3, RPS24, DPM2, LAMA1, DEK, CPNE7, RPN1, AACS, ADAM20, NOL11, GGA3, APBB1, TRIAP1, RAD54B,
ZNHIT3, AUNIP, USP21, MPI, SLC43A3, PPIB, ABHD10, C9orf40, H2AC13, HGH1, URB2, PIK3R3, NDUFB7, POP5, TIA1, F2R, CCN2, PNPO, MAPKAPK2, C2orf42, KRT81, SGPL1, TMCO1, KIFC1, GLRX3,
IPO9, PPFIBP2, GABPB1, NDUFB1, PSMB6, STOML2, ST8SIA4, TCF15, ACKR5, POLR2L, COX8A, KIRREL1, PSMB5, RPL28, RRM1, SZRD1, RBBP5, OXSR1, CUL4B, UBR7, THOC1, TEX261, UTY, ATAD3A, TSFM,
SSNA1, C11orf58, FTH1P5, CHST10, PHF10, MBD3, PIGC, IFT122, PCDHA5, MYCBP2, RPL32, P2RY6, HYAL2, UBE3C, CDKN2D, PAGR1, MTNAP1, NUDT13, RPL7A, ZNF484, FANCC, RPIA, CETP, TCAP, TOE1,
PGAM1, RPS23, ENTREP3, DDX28, CEMIP2, PAFAH1B3, MFAP1, UTP14C, MRPS12, SHBG, KAT8, RPL21, SLC18A1, NAA35, KIF3C, MKS1, EDAR, NCKAP1L, GRTP1, C6orf47, CCT5, SELPLG, SCIN, CLASP1, PARVB,
CCHCR1, DDX1, TTC4, ZNF646, CEP85, NIPSNAP1, PRKAG1, MBIP, TTTY14, MARCHF8, IDH1, DNA2, ZFY, PCNX2, AQP2, FUZ, ACADVL, SLC25A38, TMEM109, NUBP2, VIM, KIAA0586, ZNF337, KDM5B, HSD17B10,
KSR1, DBNDD1, MYO1C, SMG6, BAZ2B, EIF2B1, RECQL5, VWA7, PFN1, SMARCD1, ARK2N, KIF5C, MACROH2A2, CACYBP, SKIC8, MYO7A, PDE4D, UBXN6, SH3GL1, NEUROD4, LIMK1, LRRFIP2, NAAA, IGHG1, BCO1,
SEMA4F, GINS3, MADD, DPYSL2, RPL7, MARCHF6, UNC119B, CWC25, LASP1, PARP1, SAR1A, AMMECR1, SCCPDH, SPHK2, SLC5A5, TMEM222, BRAP, USP39, ADPGK, OSBPL10, CREB5, YOD1, EMC9, OXA1L, AGBL5,
EIF4EBP1, ITPA, RNF40, ORC2, FUT5, RPL41, XBP1, OGG1, FAM66D, POU3F2, TCEAL4, STK16, EDC4, FOXM1, TSC1, ST6GALNAC4, ASAP1-IT1, BLVRA, PGM1, PLEKHO2, ZFP30, YBX3, E2F6, R3HCC1, TMED1

Gene set: FZD4 knockdown 96h A549
